Nitrofurantoin-76 mg/kg in CMC-Rat-Liver-5d
Rattus norvegicus, Enrichr library DrugMatrix

Set type: genes differentially expressed in rat or human cells and tissues after a compound
Resource: https://ntp.niehs.nih.gov/drugmatrix/

Up-regulated or higher (318):
Psmb3, Lcn2, Mpc1, Selenow, Slc38a2, Ammecr1l, Sub1, Apoe, Nherf1, Serpina3n, Hpn, Fgb, C4bpb, Nr0b2, Dhtkd1, Comt, Gadd45a, Cth, Crem, Hacl1, Anp32a, Msmo1, Fmo3, Eif2s2, Mrpl53,
Cyb5b, Rarres2, Gk, Havcr1, Sec22b, Plrg1, Cd302, Acsl3, Rps20, Akr1c14, Pfdn5, Tram1, Klkb1, Psma1, Trir, Ppa1, Dram2, Cops9, Mrpl17, Pnrc1, Masp1, Asgr1, Kynu, Atf3, Trap1,
Nek7, Ppp1r3c, Hmox1, Cbr4, Hspe1, Canx, Ppm1b, Znrf1, Bet1, Rab11a, Nudt4, Cebpa, Hnrnpa1, Plcg1, Cd63, Enc1, Ndufa5, Ppif, Psmb7, Bckdhb, Srsf5, RT1-Da, Cdc42, Nsdhl, Cmpk1,
P4hb, Klf10, Pole4, Uqcrc2, Atp5mc2, Tyrobp, Hacd2, Fasn, Abcc2, Abcb11, Bzw1, Ccl6, Prph2, Btg2, Acad8, C4bpa, Eci3, Ldhal1, Chka, Pdk4, Adh1c, Baat, Retreg1, Lsr, Echs1,
Dnmt1, Rcl1, Klf9, Slc2a2, Atp5f1d, S100a9, Dio1, C1qbp, Selenof, Itm2c, Cd74, Stap2, Serpina3c, S100a16, Ctsc, Gfm1, Hmgcr, Nit2, Hoga1, Rps10, Psme1, Acsl1, Mrps24, C5h1orf210, Stat3,
Rpl10a, Psma5, Nipsnap3a, Zfand6, Cyp2a2, Cyp2c22, LOC120101643, Cdc50a, C9, Dcxr, Ube2g2, Tarbp2, Bri3, Dstn, Sdf2l1, Csad, Slco1a1, Hp, Mbl1, Slc31a1, Rnf5, Clu, Ddhd1, Akr1d1, Plg,
Pdk1, Serping1, Otc, Lcat, Cept1, Cd1d1, Stk38, Psma6, Hhex, Rpl39, Arf5, Hspb8, Prdx4, Mtch2, Aspg, Atp5pb, Pcolce, Cebpd, Pawr, Npc2, Sdhd, Amacr, Tmed2, Itih3, Grem1,
Col4a1, Uso1, Calm2, C9h2orf69, Ugt2b15, Icam1, Sult1e1, Hsd17b6, Pttg1ip, Adi1, Aif1, Pdia3, Emc3, Camk1, Acox2, Tmem176a, Sar1b, Cdo1, Cd36, Sds, Cstb, Ptpn6, Lurap1l, Tmt1a, C18h18orf32,
Ntmt1, Pdia4, Nme2, Cyb5a, Eif2s1, Ube2v2, Tm4sf4, Pemt, SULT1C1, Ephx1, Rpl10, Timcc, Cfi, Srsf11, Socs2, Smim14, Fmo5, Fabp7, C1qb, Rbp1, Nudt21, Cyp2c6, Cyp2c11, Sec11c, Sc5d,
Mcl1, Sccpdh, Ube2b, Slc16a1, Dusp11, Hao2, Hsd17b12, Ethe1, Bsg, Psmb10, Apcs, Lyve1, Gnpnat1, Gstm1, Gsta3, Tat, C17h6orf62-ps1, Tnfrsf12a, Ctsd, Snx5, Hprt1, Scp2, Nipsnap1, Mtarc1, Nek6, Myh9,
Apoa5, Zfp189, Orm1, Ppp2r1b, Cxcl1, Ppp1cc, Pgrmc1, Sorbs2, LOC498277, Pgk1, Vps29, Slc27a2, Prodh2, Stk10, Ninj1, Pnp, Il1rap, Cpb2, Srd5a1, Gck, Serpina11, Serpind1, Ugp2, S1pr5, Cycs,
Npm1, Prdx1, Rheb, Swi5, Nedd4, Tmem205, C1qa, Cox5a, Ctss, Psma2, Mrps7, Mal2, A2m, Nubp1, Serpina10, Clec4f, Dpyd, Tnfrsf9, Dohh, Grpel1, RGD1565889, Selenop, Csrp1, Acta2, Ivns1abp,
Cox8b, Nqo1, Cp, Cisd1, Phb2, CES5, Rab38, Abca8a, Txn1, C1qc, Gdi2, Timm23, Tmed7, Cavin3, Tspan12, Fndc3b, Hsd17b2

Down-regulated or lower (282):
Aadat, Abat, Abhd8, Acaa1b, Acaa2, Acadm, Acadvl, Acat1, Acly, Acp2, Acsl4, Acss2, Adhfe1, Adora3, Adra2b, Adtrp, Agt, Ahcy, Akr1a1, Akr7a3, Alad, Alb, Aldh3a2, Aldh6a1, Amfr,
Ang, Anp32e, Apoa2, Apoc1, Arg1, Arhgef19, As3mt, Asic3, Atp1b1, Atp5f1a, Atp5f1c, Atp5mc1, Azgp1, Bach1, Banf1, Bkgd, Bnip3l, C13h1orf115, C3, Capn15, Cbs, Cdh1, Cdh17, Chmp5, Chst10,
Churc1, Cisd3, Clpx, Clta, Cmbl, Cmtr1, Cops2, Cops6, Copz1, Cox7b, Cpt1a, Crat, Creg1, Csde1, Ctsf, Cxcl12, Cxxc5, Cyp2e1, Cyp2f4, Cyp3a18, Cyp3a23-3a1, Cyp4f6, Cyp51, Dab2ip, Decr1,
Depp1, Dgat2, Diaph1, Dpp4, Dusp2, Echdc2, Eef2, Ehhadh, Eif3h, Enpp3, Ephx2, Esd, Etfb, F10, Faap24, Fabp1, Fads1, Fahd2a, Fam120a, Fam162a, Fbp1, Fbxo11, Fbxo9, Fbxw5, Fcgrt,
Fetub, Ftcd, Fth1, G0s2, G6pc1, Gabarap, Gars1, Gbe1, Gc, Ghdc, Glod5, Glul, Glyatl2, Gnb1, Gnmt, Gspt1, Gsta2, Gucy1b2, Hadh, Hadhb, Hmga2, Hmgn1, Hrg, Hsd17b10, Hspa5,
Hspa8, Ibsp, Id2, Inhbe, Insig2, Ip6k1, Isca2, Itih4, Ivd, Jchain, Kank1, Kcna2, Khk, Lamp1, Lamp2, Lamtor4, Larp4b, Ldha, Lhpp, Lipc, LOC100125365, Lypla2, Lyplal1, Macrod1, Mag,
Manf, Map2k5, Mapk6, Masp2, Mat1a, Mdh2, Med1, Mgat3, Mgmt, Mgst1, Mif, Mmp2, Mogs, Mrps35, Mrps5, Mst1, Mtarc2, Mxd4, Napa, Naxe, Ndufa3, Ndufb10, Ndufb5, Ndufb7, Ndufv2,
Nfe2l2, Nfib, Nlgn2, Nme1, Nomo1, Nptxr, Oaf, Oplah, Os9, Osbpl9, Osgin1, Pabir1, Pacc1, Pah, Papss2, Park7, Pecr, Perp, Pex13, Pfkfb1, Pgap6, Pigr, Plpp3, Pon1, Pon2,
Popdc2, Ppcs, Ppp2cb, Ppp4r3a, Prelid1, Proc, Prodh1, Prph, Psenen, Psmd4, Ptpn11, Pts, Pxmp2, Ran, Rbbp7, Rbis, Rdh16, Reep6, Retsat, Rfc1, RGD1565157, Rmnd5a, Rnase4, Rpl29, Rpl32,
Rpl35a, Rpl6, Rps11, Rps17, Rps3a, Rps8, Scn4a, Sdc2, Sec11a, Secisbp2l, Sephs2, Serpina3m, Serpini2, Sert1, Slc39a4, Slco2b1, Slpi, Smad5, Smpd1, Sod1, Son, Sparc, Spp2, Ssx2ip, St3gal6,
Stac3, Stmn1, Sts, Sult1a1, Sult2a1, Sumo3, Syvn1, Tacr1, Tfrc, Tgoln2, Tln2, Tm9sf2, Tmem134, Tmem135, Tmem150a, Tmem256, Tpt1, Tsc22d1, Tsku, Tspan31, Ubl3, Upb1, Uqcrh, Urah, Vdac3,
Vps51, Vtn, Wbp1l, Wdr83os, Ywhag, Zdhhc16, Zfp36l1
